Oct4 Atherosclerosis lesion Knockout GSE75044
Mus musculus, Enrichr library RNA-Seq Disease Gene and Drug Signatures from GEO

Study: GSE75044
Set type: genes differentially expressed between conditions of a GEO RNA-seq study
Resource: http://www.ncbi.nlm.nih.gov/geo/

Up-regulated or higher (497):
Cyp1b1, Gm9443, Cd300lb, Cdc42, Alox5ap, Atp6v1a, Mmp14, Dab2, Pim1, Dock2, Ctsz, Cd300a, Ms4a7, Abcc3, Arhgap30, Fermt3, Ctsh, Mfge8, Atp6v0e, Agpat2, Tfrc, Lat2, Fgr, Tlr13, Gpnmb,
H2az1, Rps2, Trem2, Mamdc2, Tlr4, Cd300ld, Rpl35, Lgmn, Igf1, Cfp, Treml6, Grem1, Csf2rb, Mdfic, mt-Atp6, Abca1, Arf6, Gda, Gpd1, C3ar1, Anxa5, Atp6v1g1, Arap1, Lamp2, Hba-a1,
Npc1, Tent5c, Rps27a, Myo1g, Hpgds, Pnp, Ncf2, Lmo2, H2-T22, Lpl, Zfp991, Ptprb, Dhrs9, Il1rn, Iqgap1, Slc37a2, Col6a5, Cd14, Adgre1, Rnf130, Rftn1, mt-Nd2, Tyrobp, Acaa2, Cd180,
Tnfaip2, Tek, Npffr1, Rpl15-ps3, Cd48, Mpc1, Gltp, Abhd12, Cd44, Fcgr2b, Ucp2, Mmp3, Hsd17b4, Esd, Sgk1, Decr1, Pirb, Fasn, Psap, Galnt6, Hvcn1, Plcl2, Psmd8, Litaf, Socs3,
Alas2, C1qa, Serp1, Ifi30, Slc35f6, Gusb, Cmtm6, Cotl1, M6pr, Ugp2, Gmpr, Hpse, Stox2, Csf2rb2, Prdx1, Snx5, Rpl34-ps1, Tmed2, Mcl1, Clcn7, Ms4a6d, Cd53, Gk, Saa3, Syk,
H3f3a, Itgax, Klc4, Plcg2, Soat1, Tnfrsf1b, Ccl9, Clec2d, Gm29013, Stra6l, Atp6v0d2, Anxa1, Wfdc17, Gja5, Myo1f, Trim2, Crip1, Havcr2, Creg1, Ccdc107, Lbp, Dnase2a, Mob1a, Ly86, Coro1a,
Hp, Steap4, Rab3il1, Creb5, Slamf7, Sat1, Naglu, Cstb, Bnip3l, Adam8, Sdcbp, Uqcrc2, Ripk1, Rap1b, Tlr8, Il13ra1, Il10ra, Hadhb, AW822252, Ptbp3, Skap2, Gla, Gm28661, Tpt1, Msr1,
Cdkn1c, Grn, Ctrc, Unc93b1, Slc6a8, Calcrl, Mfsd1, Vwf, Phkg2, Tpp1, Tceal9, Tpm3-rs7, Rpl3-ps1, Blnk, Hmga1, Hgf, Ptafr, Dazap2, Nrp2, Il18bp, Lipa, Capg, Sirpa, Scpep1, Plvap,
Acox1, Lrg1, Bmp2k, Mmp12, Glipr1, Ctsc, Lum, Irf8, Fnip2, Ccr2, Pld3, Adam17, Wdr91, Galc, Asah1, Bhlhe40, Npc2, Hk3, Gngt2, Itgam, Anpep, Stab1, H2-D1, Nfe2l2, Mmp13,
Itm2b, Csf1r, Pdhb, Nrros, Vav1, Srgn, Myo1e, Hsd17b11, mt-Nd3, Pde6a, Tgm2, Myo5a, Rnf128, D17H6S53E, Cyth4, Mmp19, Cerk, Mrc1, Il7r, Clu, Trf, Pdpn, Lamp1, Cd83, Mtrnr2l7,
Pira2, Marcks, Hexa, Fabp4, Lyz2, Lhfpl2, Selenop, Cd300c2, Tgfbr1, Gm12896, Anxa8, Clec4d, Ptprc, Mcfd2, Plau, Galnt7, Spi1, Dnase1l1, Htr2b, Mgp, H2-Eb1, Inpp5d, C1qc, Grip2, Lcp1,
Rbpj-ps3, Slfn2, Niban2, Tpm4, Anxa4, Tmem38b, Fxyd5, Slc15a3, Elovl6, Ctsd, Ephx2, Gpx1, Mc1r, mt-Co2, Cpd, Plin2, Abcg1, Spp1, Vcam1, Clec7a, Bcl2a1b, Lilrb4b, Tiparp, Fcgr3, Atp1b3,
Gm15459, Alas1, Emp1, Laptm5, Xdh, Thrsp, Atp10d, Myof, Igsf6, Ftl1, Ech1, C1qb, Pdk4, Lilrb4a, Evi2a, Cxcl16, Prg4, Gadd45a, Zeb2, Gm7389, Otulinl, Acp5, Rps3a2, B2m, Ptpn6,
Arhgap18, Pecam1, Stxbp2, Uap1l1, Hbb-bs, Mpeg1, Arpc5, Rab31, AB124611, Scd1, Tgfbi, Ciao2a, H3f3b, Il10rb, Arhgap19, Prcp, Pla2g7, Lair1, Pik3r5, Hbb-bt, Rps7-ps3, Hcls1, Il33, Ttyh2, Rnh1,
Tbata, Knop1, Glul, Ctsb, Gm12895, Elovl3, Ctsa, Gm15515, Scp2, RP23-402O17, Cd63, H2-DMb1, Hexb, Ctsl, Cndp2, S100a1, Ctsk, Tuba1c, Lyn, Phkg1, H2-M3, Cfh, Ccl6, Rps3a3, Slc6a6,
Mcoln3, Qki, Heg1, Cd68, Hba-a2, Clec4n, Ncf1, Adcy3, Txn1, Ptprj, Bpgm, Cd93, Slc16a1, Rab8b, Itgb2, GM15662, Cd74, Acadm, Hk2, Pnpla7, Ctnnb1, Sh3glb1, Acadvl, Rgs1, Il4ra,
Taldo1, Cd38, Galns, Slitrk2, Arhgap25, mt-Nd1, Fabp3, P2rx4, Capza1-ps1, Eef1a1, Clec5a, Lgals3, Ncoa4, Hmox1, Clec12a, Arhgdib, Smpdl3a, Lrp12, Tmod3, Ptpn1, Cd36, Rab7b, H2-Aa, Rps12-ps3, Apobec1,
Ucp1, Mmrn2, Rasgef1b, Cln8, Hadha, Tcirg1, C1s1, Cat, Plek, Slc11a1, S100a4, Tmed5, Ctss, Slc39a1, Fabp5, Cd22, Nrp1, F13a1, Id2, Mafb, Tec, Lars2, Fcer1g, Actr3, Mfsd12,
Fth1, Sdc1, Tie1, B4galt5, Adgre5, Serpina3n, mt-Co3, Atp6v0c, Ccr5, Nos3, Ptp4a1, Lyz1, Vsir, Gns, Cd84, Sgpl1, Gpr137b, Pltp, Rai14, Naip2, Osbpl8, Rnf149, Slc4a4, Mertk, Podxl,
H2-Ab1, Cyba, Acacb, Man2b1, Cln5, Nceh1, Sfrp4, Dcn, Cdh5, Ctso, Vmp1, Gm2a, Irf5, mt-Co1, H2-T23, Atf3, Rasa3, Mgst1, Cybb, Nckap1l, C3, Eepd1

Down-regulated or lower (499):
9930111J21Rik2, Abca2, Abca8a, Abcc5, Abcc9, Acan, Ace, Acly, Aco2, Acta2, Actg1, Actn1, Actn4, Adcy5, Add2, Aebp1, Aff4, Ahnak, Ahnak2, Akap11, Akap12, Akap13, Akap6, Aldoa, Ank2,
Ank3, Ankrd17, Ano6, Anxa6, Aoc3, Ap2a2, Apba1, Aplp2, App, Arhgap35, Arhgef12, Arhgef17, Ash1l, Atl3, Atp1a1, Atp1a2, Atp1b1, Atp2a2, Atp2b4, Atp5f1b, Atp9a, Atrnl1, Avil, Axl, Bace1,
Bcam, Bgn, Bicd1, Birc6, Bmpr2, Cadm1, Cald1, Calm1, Calm2, Calm3, Camk2d, Canx, Cav1, Cavin1, Cbx5, Cbx6, Ccn2, Ccn3, Ccser2, Cd24a, Cd5l, Cd9, Cdc42bpa, Cdc50a, Cds2,
Chd6, Chgb, Chl1, Chrna3, Clasp2, Clstn1, Cltc, Cnn1, Cntn1, Col15a1, Col18a1, Col1a1, Col1a2, Col2a1, Col4a1, Col4a2, Col4a5, Col4a6, Col5a1, Col5a2, Col6a1, Col6a2, Col6a3, Copa, Cpe,
Cped1, Cplx2, Creb3l2, Csnk1a1, Cspg4, Csrp1, Cyb561, Nopchap1, Dag1, Dbh, Ddc, Ddx17, Ddx5, Ddx6, Dhcr24, Disp2, Dkk3, Dlc1, Dmd, Dmpk, Dnaja1, Dpysl2, Dpysl3, Dsp, Dst,
Dstn, Dync1h1, Edn3, Eef2, Eif4a2, Eif4g1, Eif4g2, Eln, Enah, Eno2, Epb41l1, Epb41l3, Esyt2, Etnk1, Fat1, Fat4, Fblim1, Fbln5, Fbn1, Fbxo30, Fdps, Fermt2, Fgd4, Fgf1, Fgl2,
Fhl1, Filip1l, Flna, Flnc, Fmo2, Fn1, Fry, Fryl, Fstl1, Fxyd6, Gabarapl1, Gabbr1, Gap43, Gapdh, Gas6, Gask1b, Glg1, Glo1, Gls, GM10717, GM10718, GM10719, GM10721, GM10722, GM10800,
GM10801, Gm13722, Hectd4, Gm17131, Gm17132, GM21897, GM21962, Gm29216, Gm37515, Gm42669, Gm42785, Gm42857, Gm42927, Gm43540, Gm45038, Gnas, Gnb1, Gnl3l, Gpc6, Gprasp1, Grina, Gsk3b, Gsn, Gucy1a1, Hdlbp,
Herc1, Herc2, Hk1, Hmgcr, Hmgcs1, Hnrnph1, Hnrnpu, Hsp90aa1, Hsp90ab1, Hspa1a, Hspa1b, Hspa8, Hspg2, Htr3a, Huwe1, Ids, Igf1r, Igfbp4, Igfbp5, Igfbp7, Il6st, Irag1, Itga5, Itga8, Itga9,
Itgb1, Itih4, Itpr1, Kalrn, Kank1, Kcnq3, Kidins220, Kif1a, Kif1b, Kif21a, Kif5a, Kif5c, Klc1, Kmt2a, Kmt2c, Kmt2d, Krit1, Lama5, Lamb2, Lamc1, Ldlr, Lgr6, Lifr, Limch1, Lmod1,
Lnpep, Lox, Lpp, Lrp1, Lrrc58, Lrrfip1, Ltbp1, Ltbp2, Ltbp3, Ltbp4, Luc7l2, Lyst, Macf1, Maged1, Maoa, Map1a, Map1b, Map2, Map3k20, Map4, Mapk8ip3, Mapt, Mast4, Mbnl1, Mcam,
Mef2a, Mical2, Mical3, Mprip, Msn, Msrb3, mt-Cytb, mt-Nd4, Mtmr6, Mycbp2, Myh10, Myh11, Myh9, Myl6, Myl9, Mylk, Myo1c, Myom1, Napb, Nav1, Nbeal1, Ncam1, Nckap1, Ncor1, Ndrg4,
Nedd4, Nefl, Nf1, Nfat5, Nfe2l1, Nfib, Nfix, Ngfr, Niban1, Nisch, Nktr, Noct, Notch2, Nox4, Npnt, Nsd1, Nsg1, Nsg2, Ntn1, Ntrk1, Ntrk3, Ogt, Oxct1, Pafah1b1, Pam,
Parva, Pbxip1, Pcdh7, Pde3a, Pde4dip, Pdgfrb, Peg3, Pfkp, Pi15, Pign, Gpi1, Pirt, Pja2, Pkd1, Pkm, Plcb4, Plec, Plin4, Pls3, Plxna4, Postn, Ppia, Ppp1r12a, Ppp1r12b, Ppp2r5a,
Prelp, Prkacb, Prkar1a, Prph, Prrc2b, Prrc2c, Prune2, Ptgis, Ptprs, Ptprz1, Pygb, Rab3c, Rab6a, Rab6b, Rbfox2, Rbms3, Reep1, Reep5, Ret, Rgs4, Rnf213, Rock1, Rock2, Rpl3, Rps3a1,
Rrbp1, Rtn1, Rtn3, Rtn4, Ryr2, Samd4, Scd2, Scn9a, Scube3, Serinc1, Serpine1, Serpine2, Serpinh1, Sfrp2, Sh3pxd2a, Shc1, Sik2, Slc18a2, Slc25a1, Slc25a4, Slc31a1, Slc38a2, Slc38a6, Slc6a2, Slc7a14,
Slit3, Slmap, Smg1, Smoc1, Smtn, Snap25, Sncg, Snhg11, Snrpn, Sod3, Son, Sorl1, Spag9, Sparc, Sparcl1, Spock2, Sptan1, Sptbn1, Srrm2, Stmn2, Stmn3, Sulf1, Sult4a1, Susd5, Sv2c,
Svep1, Svil, Syn2, Syne1, Syne2, Synpo, Synpo2, Syt1, Syt11, Syt4, Tacc2, Tagln, Taok1, Tcaf1, Tcf25, Th, Thsd4, Thy1, Timp3, Tln1, Tln2, Tmcc1, Tmem245, Tmem72, Tmod2,
Tmtc1, Tmx4, Tnrc6b, Tns1, Tnxb, Tom1l2, Tpm1, Tpm2, Tppp3, Trio, Tspyl4, Ttc28, Ttc3, Ttl, Ttll7, Tub, Tuba1a, Tuba1b, Tubb5, Tubb2a, Tubb3, Tubb4b, Tulp4, Ubb, Ubc,
Ube2d3, Ubr4, Ubr5, Uchl1, Uhmk1, Usp5, Usp9x, Utrn, Vat1l, Vcl, Vcp, Vim, Vps13d, Wdfy3, Wnk1, Wwp2, Ywhab, Ywhag, Ywhah, Ywhaz, Zbtb20, Zfhx3, Zwint, Zyg11b
